DAP
Homo sapiens, Harmonizome dataset CM4AI KOLF21J CRISPRi Gene Perturbation Atlas

death-associated protein. This gene encodes a basic, proline-rich, 15-kD protein. The protein acts as a positive mediator of programmed cell death that is induced by interferon-gamma. Alternatively spliced transcript variants encoding distinct isoforms have been found for this gene. [provided by RefSeq, May 2014] (NCBI Entrez Gene Database, 1611)

Set type: gene perturbation
Association: gene-gene perturbation associations by differential expression of gene A following perturbation of gene B
Measurement: gene expression by RNA-seq

Increased expression (215):
TRH, LCN12, CPB1, ANKK1, NUDT18, DLL4, SPINK13, SETSIP, FAM216B, C9orf152, PCDH8, RAPSN, SOX17, PGBDF, SIRPB2, IL5RA, FOLR2, CA6, TRIM77, THRSP, LGALS4, ACY3, PITX3, OR6B1, IRX4,
ZC3H11B, DEFB123, NLRP5, VWC2L, FOXG1, R3HDML, ZC2HC1B, RBP4, RTP4, CHRNA10, SPAG8, ZNF804A, RNASE9, SMCO1, CYP4B1, GPT, KCNK15, GPR55, CATSPERH, TFF2, PROX2, SAG, MYL10, RTL1, VSIG8,
HTR3E, GATA1, STMN4, AVPR1A, GBP2, CIMIP4, TBC1D3I, H3C13, MEIOSIN, GSTT4, H1-8, CFAP65, H1-6, GATA5, BEST3, TMEM95, SECTM1, FRMD7, TBX20, MEP1B, P2RY6, SBK3, LAX1, PCDHB11, DSG1,
IL31RA, WNT9B, FGFBP2, FMR1NB, GTSF1, DEFB104A, SCRT1, CYP3A4, CXCL11, ZNF503, PHACTR3, ODF1, TRIM50, CD52, CAMK2B, KAZALD1, RNASE13, PCDHGA3, CDHR5, ANKRD63, CXCR2, HHATL, C11orf96, SERPINB12, GPR12,
ZBP1, CCL27, NUPR1, OR52K1, NPY2R, ADAM18, CCNA1, TYR, GSC2, GCGR, QRFP, PRSS33, HTR1B, PRR33, HLA-DQA2, KLK15, C8orf89, PLA1A, CLEC18C, IL40, OR9Q1, ANXA8, RUFY4, NTSR2, ABCA13,
MAEL, EPX, ADGRF1, PXT1, NPAS4, GRAPL, MOBP, FOXP3, TMEM45B, SLC34A1, LYZL2, NEU4, ANXA1, TSPAN32, CHRFAM7A, TAS2R46, PLA2G4D, KCNC2, C11orf42, PSMB3, MARVELD1, SWI5, APOBEC3F, RFC2, OTOF,
HMGXB4, B4GALT7, C2orf42, ZYX, ZNF16, RIPOR3, HNF4A, DVL2, MRPL55, NAP1L4, RGS7, GLA, UNC5C, CSNK1G3, CD80, AOC1, H6PD, CSMD3, LTBP2, OSR2, OOEP, CTTNBP2, ATP8B2, ACOT2, BTF3,
PARP16, NCKAP5L, RAB11FIP4, PI4K2A, NBDY, SNRPG, SETD6, GOLGA6L9, BRCA1, PVALB, NOMO3, PNMA6A, SS18, SLC22A4, KCNH2, MTHFD2, GLP1R, FNDC10, TEX9, THAP3, ZNF248, SLC12A6, TTBK1, DYNLT2, LRRC75A,
PDPN, SEC61B, GAB2, DOCK11, CCDC150, RNF146, MGAT4B, BCL10, MMS22L, HSD17B7, ITGB4, LCP1, TRPA1, LRRC34, SAR1A

Decreased expression (129):
- B3GALT2 (beta-1,3-galactosyltransferase 2)
- MRPL1 (mitochondrial ribosomal protein L1)
- SLC2A3 (solute carrier family 2 member 3)
- TRPC7 (transient receptor potential cation channel subfamily C member 7)
- COQ6 (coenzyme Q6, monooxygenase)
- ACTR8 (actin related protein 8)
- ACP4 (acid phosphatase 4)
- KIRREL2 (kirre like nephrin family adhesion molecule 2)
- H3C4 (H3 clustered histone 4)
- CAMTA2 (calmodulin binding transcription activator 2)
- C3orf80 (chromosome 3 open reading frame 80)
- MUC20 (mucin 20, cell surface associated)
- TRPC5OS (TRPC5 opposite strand)
- FAM181B (family with sequence similarity 181 member B)
- SLC22A7 (solute carrier family 22 member 7)
- GPR78 (G protein-coupled receptor 78)
- DSPP (dentin sialophosphoprotein)
- CHTF8 (chromosome transmission fidelity factor 8)
- TRPM2 (transient receptor potential cation channel subfamily M member 2)
- ASAH2 (N-acylsphingosine amidohydrolase 2)
- GH2 (growth hormone 2)
- SPATA31H1 (SPATA31 subfamily H member 1)
- OR2AG2 (olfactory receptor family 2 subfamily AG member 2)
- TNS1-AS1 (TNS1 antisense RNA 1)
- CFAP90 (cilia and flagella associated protein 90)
- CCN5 (cellular communication network factor 5)
- ALDOB (aldolase, fructose-bisphosphate B)
- MCHR1 (melanin concentrating hormone receptor 1)
- AANAT (aralkylamine N-acetyltransferase)
- ACSL5 (acyl-CoA synthetase long chain family member 5)
- TMEM190 (transmembrane protein 190)
- ARMC8 (armadillo repeat containing 8)
- PDE1B (phosphodiesterase 1B)
- NXPE1 (neurexophilin and PC-esterase domain family member 1)
- PCDHA3 (protocadherin alpha 3)
- ACTL10 (actin like 10)
- NUTM2A (NUT family member 2A)
- GOLGA6C (golgin A6 family member C)
- NT5C1B (5'-nucleotidase, cytosolic IB)
- TTC9B (tetratricopeptide repeat domain 9B)
- F11 (coagulation factor XI)
- TEX19 (testis expressed 19)
- RSAD2 (radical S-adenosyl methionine domain containing 2)
- FKBP1C (FKBP prolyl isomerase family member 1C)
- SLC31A2 (solute carrier family 31 member 2)
- OR52N2 (olfactory receptor family 52 subfamily N member 2)
- SPEF1 (sperm flagellar and cilia associated 1)
- CFB (complement factor B)
- EGLN2 (egl-9 family hypoxia inducible factor 2)
- KPNA7 (karyopherin subunit alpha 7)
- C19orf73 (chromosome 19 open reading frame 73)
- KLHDC8A (kelch domain containing 8A)
- IGSF1 (immunoglobulin superfamily member 1)
- SCARA5 (scavenger receptor class A member 5)
- SULT1A2 (sulfotransferase family 1A member 2)
- RASGRP1 (RAS guanyl releasing protein 1)
- COL4A2 (collagen type IV alpha 2 chain)
- OPA1 (OPA1 mitochondrial dynamin like GTPase)
- TAF2 (TATA-box binding protein associated factor 2)
- EPAS1 (endothelial PAS domain protein 1)
- PI4KB (phosphatidylinositol 4-kinase beta)
- RBP5 (retinol binding protein 5)
- DPM3 (dolichyl-phosphate mannosyltransferase subunit 3, regulatory)
- CASK (calcium/calmodulin dependent serine protein kinase)
- MITF (melanocyte inducing transcription factor)
- CBX4 (chromobox 4)
- INHA (inhibin subunit alpha)
- MED24 (mediator complex subunit 24)
- SYT14 (synaptotagmin 14)
- GOLIM4 (golgi integral membrane protein 4)
- RIC8B (RIC8 guanine nucleotide exchange factor B)
- BMERB1 (bMERB domain containing 1)
- RGPD6 (RANBP2 like and GRIP domain containing 6)
- JADE2 (jade family PHD finger 2)
- IPO11 (importin 11)
- RPS6KB2 (ribosomal protein S6 kinase B2)
- HNRNPA2B1 (heterogeneous nuclear ribonucleoprotein A2/B1)
- SLC16A10 (solute carrier family 16 member 10)
- HNRNPA1L3 (heterogeneous nuclear ribonucleoprotein A1 like 3)
- GABRA5 (gamma-aminobutyric acid type A receptor subunit alpha5)
- ZNF625 (zinc finger protein 625)
- DNAJC24 (DnaJ heat shock protein family (Hsp40) member C24)
- AGBL1 (AGBL carboxypeptidase 1)
- ZBED8L (ZBED8 like)
- KLHL36 (kelch like family member 36)
- ZFR2 (zinc finger RNA binding protein 2)
- PCDHGB7 (protocadherin gamma subfamily B, 7)
- RAD18 (RAD18 E3 ubiquitin protein ligase)
- PLAC8 (placenta associated 8)
- C11orf86 (chromosome 11 open reading frame 86)
- ZBBX (zinc finger B-box domain containing)
- ZNF14 (zinc finger protein 14)
- RGPD1 (RANBP2 like and GRIP domain containing 1)
- NCMAP (non-compact myelin associated protein)
- ARHGAP31 (Rho GTPase activating protein 31)
- DUSP3 (dual specificity phosphatase 3)
- DNLZ (DNL-type zinc finger)
- TRMT10C (tRNA methyltransferase 10C, mitochondrial RNase P subunit)
- CERT1 (ceramide transporter 1)
- ZSCAN9 (zinc finger and SCAN domain containing 9)
- ZNF605 (zinc finger protein 605)
- ISG15 (ISG15 ubiquitin like modifier)
- SEC62 (SEC62 preprotein translocation factor)
- AACS (acetoacetyl-CoA synthetase)
- ABCA5 (ATP binding cassette subfamily A member 5)
- FXYD3 (FXYD domain containing ion transport regulator 3)
- SYCP3 (synaptonemal complex protein 3)
- RGP1 (RGP1 partner of RAB6A GEF complex)
- RBM17 (RNA binding motif protein 17)
- MMD2 (monocyte to macrophage differentiation associated 2)
- PAXIP1 (PAX interacting protein 1)
- RAB9B (RAB9B, member RAS oncogene family)
- SOS1 (SOS Ras/Rac guanine nucleotide exchange factor 1)
- SREBF1 (sterol regulatory element binding transcription factor 1)
- ZNF774 (zinc finger protein 774)
- LOXL4 (lysyl oxidase like 4)
- FBLN7 (fibulin 7)
- SLC5A8 (solute carrier family 5 member 8)
- NACC2 (NACC family member 2)
- CHMP6 (charged multivesicular body protein 6)
- TNFRSF10B (TNF receptor superfamily member 10b)
- ADAMTS7 (ADAM metallopeptidase with thrombospondin type 1 motif 7)
- NCOA3 (nuclear receptor coactivator 3)
- MTLN (mitoregulin)
- GEMIN8 (gem nuclear organelle associated protein 8)
- TCF24 (transcription factor 24)
- KIF5B (kinesin family member 5B)
- RAMAC (RNA guanine-7 methyltransferase activating subunit)
- DLGAP5 (DLG associated protein 5)
